Silenced gene: C19orf44
Species: Homo sapiens
Database: CM4AI KOLF21J CRISPRi Gene Perturbation Atlas, Harmonizome

Up-regulated genes (220):
TCAP, HHATL, PSMA2, GPR4, VIPR2, PCDHGB4, DSG3, SHISAL2B, FAM151A, CCNB3, TEX46, TRIM15, ARMCX5-GPRASP2, CLXN, MYOC, NOTCH2NLR, MCM3, KLHL34, NWD1, NXPE1, TMCO2, SLC38A9, FAM86B2, GSTA1, ZNF280A,
NUGGC, SAA2, MAEL, H3-5, ZSWIM5, HORMAD1, GREP1, HPCAL1, C8orf48, HLA-DMB, MIPOL1, ISM2, SLC17A6, SPDYE2B, MS4A4A, RBBP8NL, EVC, ATP6V0A4, XCL2, EGR3, FCMR, MRPS12, C4orf51, ST8SIA4, NETO1,
NOX3, MORC1, OR10A2, FITM2, HUS1B, ADAT3, NCK1, ORMDL3, HLA-DQB2, NUTM2D, ATOH1, NANOS3, TGM4, ZNF283, SLC8A3, EMP1, HBZ, TDO2, PTCRA, MRPL18, PPP1R3G, TBATA, HAPLN1, PSMD6, ITM2C,
VWC2L, UGT1A7, GPR37L1, C1orf146, MT1G, LRG1, ANXA9, CELA2A, CALHM1, PNLDC1, HHIPL2, EPN3, ANKRD37, P2RY2, TNFSF15, NAT16, SCN3A, TAGAP, WNT16, COL17A1, OR1C1, PRELP, ULBP1, ARL13B, SUSD2,
IL36R, ARSI, CST7, SPHK1, CD24, ANKRD40CL, NYAP2, SIGIRR, PERM1, MID2, GJA9, CNBP, KLHL22, TAS2R40, KLHL38, AFG2B, CD9, TCN1, GPR85, S100P, C6orf118, ESRRB, LILRB3, RSPH6A, SLC11A2,
RBP4, RNF112, MPIG6B, GK3, MEP1A, H2BK1, PGR, AMBP, ART1, GALR2, CYLC1, SELPLG, CFAP141, ATP10B, TMEM229B, SGCA, MSX1, TNR, CXCL11, OPRL1, PDC, CELF6, DES, TMEM109, MAT1A,
DNAI7, TBC1D28, LY6S, SH3BGRL, GYPB, RIPOR1, SAG, ERCC4, GPBP1, KLLN, CCL27, F5, GATA3, HMX3, GPR26, KLHDC1, C10orf95, OR8A1, TAC3, GMPPA, CARD16, GAP43, CKM, CPLANE2, PLG,
ANKRD30A, EHHADH, C5AR2, GFAP, NLRP14, HLA-G, HOMEZ, TEKT5, GFY, GJC2, ADGRF4, STARD6, CRTAM, H2BC6, NXPH4, BAHCC1, RAX, GATA4, ZNF273, PGM5, KLHL1, PTGS1, NIPAL4, PCDHGB3, RFK,
BCL2L15, GOLGA6C, FKBP15, CHTF8, LOC124906010, GFI1B, THSD1, CFAP47, CHRNG, CAGE1, OCM, SLC46A2, EFEMP2, KCNJ9, SERPINA10, TRADD, CA1, PLD6, PRH2, SCGB3A1
